Gene set: AA-86-YV75_0.01uM
Species: Homo sapiens
Database: Harmonizome dataset NIBR DRUG-seq U2OS MoA Box Gene Expression Profiles
Description: Dose=0.01uM, SD-208, TbetaR-I) Inhibitors;Activin Receptor Like Kinase 5 (ALK5 targeting TGFBR1 (Novartis, 10316032)
Link: https://pubchem.ncbi.nlm.nih.gov/compound/10316032
Set type: drug perturbation
Association: gene-drug perturbation associations by differential expression of gene following drug perturbation
Measurement: gene expression by RNA-seq

Increased expression (65):
- POLR2L (RNA polymerase II, I and III subunit L)
- LGALS1 (galectin 1)
- ELOB (elongin B)
- RPS5 (ribosomal protein S5)
- COX5B (cytochrome c oxidase subunit 5B)
- RPLP2 (ribosomal protein lateral stalk subunit P2)
- FAU (FAU ubiquitin like and ribosomal protein S30 fusion)
- NDUFA11 (NADH:ubiquinone oxidoreductase subunit A11)
- POLR2I (RNA polymerase II subunit I)
- LSM7 (LSM7 homolog, U6 small nuclear RNA and mRNA degradation associated)
- S100A6 (S100 calcium binding protein A6)
- COX4I1 (cytochrome c oxidase subunit 4I1)
- RPL35 (ribosomal protein L35)
- C19orf33 (chromosome 19 open reading frame 33)
- RPL28 (ribosomal protein L28)
- RPS9 (ribosomal protein S9)
- RPL18A (ribosomal protein L18a)
- CISD3 (CDGSH iron sulfur domain 3)
- NAA38 (N-alpha-acetyltransferase 38, NatC auxiliary subunit)
- UQCC2 (ubiquinol-cytochrome c reductase complex assembly factor 2)
- RPS19 (ribosomal protein S19)
- DDTL (D-dopachrome tautomerase like)
- PSMB3 (proteasome 20S subunit beta 3)
- RPL41 (ribosomal protein L41)
- RPL37 (ribosomal protein L37)
- SSR4 (signal sequence receptor subunit 4)
- GSTP1 (glutathione S-transferase pi 1)
- TRAPPC2L (trafficking protein particle complex subunit 2L)
- RPLP1 (ribosomal protein lateral stalk subunit P1)
- ROMO1 (reactive oxygen species modulator 1)
- VIM (vimentin)
- MRPL41 (mitochondrial ribosomal protein L41)
- UBC (ubiquitin C)
- NDUFB9 (NADH:ubiquinone oxidoreductase subunit B9)
- C6orf58 (chromosome 6 open reading frame 58)
- NME1 (NME/NM23 nucleoside diphosphate kinase 1)
- LAGE3 (L antigen family member 3)
- UQCR11 (ubiquinol-cytochrome c reductase, complex III subunit XI)
- TNNT1 (troponin T1, slow skeletal type)
- TMSB10 (thymosin beta 10)
- SERF2 (small EDRK-rich factor 2)
- MRPL13 (mitochondrial ribosomal protein L13)
- MZT2B (mitotic spindle organizing protein 2B)
- RPS18 (ribosomal protein S18)
- RSL24D1 (ribosomal L24 domain containing 1)
- RPS11 (ribosomal protein S11)
- NDUFB11 (NADH:ubiquinone oxidoreductase subunit B11)
- S100A9 (S100 calcium binding protein A9)
- PLD6 (phospholipase D family member 6)
- PHPT1 (phosphohistidine phosphatase 1)
- RNF181 (ring finger protein 181)
- TMEM258 (transmembrane protein 258)
- NDUFB7 (NADH:ubiquinone oxidoreductase subunit B7)
- MYL12B (myosin light chain 12B)
- OXLD1 (oxidoreductase like domain containing 1)
- PTTG1 (PTTG1 regulator of sister chromatid separation, securin)
- RPS10 (ribosomal protein S10)
- COX8A (cytochrome c oxidase subunit 8A)
- RPS16 (ribosomal protein S16)
- RPL8 (ribosomal protein L8)
- NDUFA13 (NADH:ubiquinone oxidoreductase subunit A13)
- RBX1 (ring-box 1)
- BLVRB (biliverdin reductase B)
- FTL (ferritin light chain)
- SELENOM (selenoprotein M)

Decreased expression (15):
- VPS45 (vacuolar protein sorting 45 homolog)
- PMEPA1 (prostate transmembrane protein, androgen induced 1)
- SERPINE1 (serpin family E member 1)
- DYNC1H1 (dynein cytoplasmic 1 heavy chain 1)
- IFNGR1 (interferon gamma receptor 1)
- CKAP4 (cytoskeleton associated protein 4)
- DPYSL3 (dihydropyrimidinase like 3)
- EPM2AIP1 (EPM2A interacting protein 1)
- TPM1 (tropomyosin 1)
- SPARC (secreted protein acidic and cysteine rich)
- HNRNPA2B1 (heterogeneous nuclear ribonucleoprotein A2/B1)
- URB1 (URB1 ribosome biogenesis factor)
- DCBLD1 (discoidin, CUB and LCCL domain containing 1)
- STAM (signal transducing adaptor molecule)
- NPTN (neuroplastin)
